Organism: Homo sapiens
Source: KEA3, L1000FWD kinase drug targets library
Content: genes that change under drugs that target the kinase (L1000)

Genes (481):
ABCA1, ABCC3, ACAT2, ACP3, ACSL5, ACTA2, ACTC1, ADGRA3, AFP, AK4, AKAP13, AKR1C3, ALAS2, ALB, ALDH18A1, ALDH1A1, ALDH1A3, ALDOB, ALG3, AMMECR1, ANAPC13, ANGPTL2, ANXA3, AOX1, APOA1,
APOA2, APOB, APPL2, AQP3, ARF4, ARHGAP12, ARHGDIB, ARID4B, ARMCX1, ASAP3, ASCL1, ASNS, ASPH, ASS1, ATF6, ATP10A, ATP10D, ATP1B1, AUTS2, BHLHE40, BIRC5, BLNK, BLVRB, C1R, CA1,
CA12, CA2, CALML3, CALR, CAMLG, CAV1, CAV2, CBS, CBX5, CCDC85B, CCL4, CCND2, CCNG1, CCNG2, CCP110, CD177, CD52, CD99, CDC25B, CDC42, CDCP1, CDH6, CDK19, CENPU, CFH,
CHAC1, CIRBP, CLEC2B, CLIC2, CLIC5, CLTB, COL15A1, COL5A1, COL9A2, COPB2, COPS7A, CP, CPE, CRIM1, CRYBG1, CSRP2, CSTA, CTPS1, CTSF, CTSK, CXCL13, CXCL8, CYB5A, CYCS, CYP4B1,
CYP51A1, CYTIP, DDIT4, DDX3Y, DEFA5, DEFB1, DHCR7, DHRS11, DIAPH2, DNAJC12, DPYSL3, DTL, DUSP4, DUSP5, DUSP6, DYNC1H1, ECI2, EEF1D, EGFR, EGLN3, EIF4E, EIF4EBP1, ELANE, EMG1, EMX2,
EPRS1, ERG, ETHE1, FABP1, FADS1, FADS2, FASN, FBP1, FDFT1, FDPS, FERMT2, FGB, FILIP1L, FJX1, FKBP11, FKBP14, FLT3, FOLR1, FOXN3, FTO, GABRP, GADD45B, GAL, GALC, GALNT11,
GATA6, GBP2, GDF15, GEM, GGH, GLI2, GLIPR1, GNA11, GNAS, GOLGA8B, GOLM1, GOSR2, GP2, GPNMB, GPRC5B, GPX4, GRIA2, GSTT1, GULP1, GYG2, H2BC5, HBD, HBP1, HECA, HERPUD1,
HIC2, HLA-DQA1, HLA-E, HMBS, HMG20B, HMGCR, HMGCS1, HMGN3, HOPX, HOXB13, HOXB2, HOXB6, HOXC10, HOXC6, HSD17B11, HSPA5, HYOU1, IARS1, IDI1, IER3, IFI44, IFI44L, IGFBP2, IGHM, IGL,
IL2RG, IL7R, INHBB, INSIG1, IRS1, ITPR3, JCHAIN, JUP, KANK1, KAZN, KCNE4, KDELR2, KDELR3, KDM3A, KDM5D, KDSR, KIAA0040, KLF11, KLF5, KLHL21, KPNA2, KRT10, LBH, LDLR, LDOC1,
LGALS1, LGR4, LIMCH1, LMAN2, LOX, LPIN1, LRRC17, LRRC59, LRRFIP1, LRRN3, LSS, LUM, MAFF, MAGEA3, MAGEA6, MAGT1, MAN1A1, MANF, MAPT, MARCKS, MARCKSL1, MARS1, MCFD2, MCOLN3, ME2,
MELK, MFAP2, MFAP5, MLEC, MLLT11, MLPH, MMP3, MOAP1, MOXD1, MSMB, MSMO1, MT1E, MTHFD2, MUC16, MYCBP, MYLK, NAMPT, NAT1, NAV2, NAV3, NBPF10, NEBL, NEDD9, NEFH, NEFL,
NES, NFATC4, NFIB, NINL, NME1, NNMT, NONO, NOP53, NOTCH2, NPC1, NQO1, NR1D2, NSDHL, NTAN1, NUSAP1, OAS2, OAT, OGFOD1, OGN, OLFM4, P4HA1, P4HA2, P4HB, PABPC4, PAICS,
PARD3, PAX5, PCBP2, PCCB, PCK1, PCK2, PCLAF, PCNA, PDIA4, PDIA6, PDZD2, PFN2, PGGHG, PGM3, PHC2, PHGDH, PHYH, PITX1, PKIG, PKM, PLAAT1, PLAC8, PLEKHA5, PLEKHJ1, PLIN3,
PLK1, PLPP3, PLPPR1, PLS3, PNOC, PNP, POLE3, POP5, PPIC, PRDX1, PRPF4, PSAP, PSAT1, PSD3, PSME3, PSPH, PTCH1, PTGER4, PTHLH, PYCR1, RALGDS, RARRES2, RELB, RFC4, RGS10,
RGS17, RGS2, RHOBTB3, RIN3, RNF144A, RPL26, RPN2, RPS4Y1, RPS6KA5, RRM2, RTN1, RUVBL1, RYBP, S100A1, S100A2, S100P, SAT1, SCD, SCGB2A2, SCRG1, SCUBE2, SDC2, SDF2L1, SEC13, SEC22B,
SEC24D, SEL1L3, SERPINB1, SERPINE1, SERPINH1, SFRP1, SH3BP4, SH3BP5, SHB, SKP2, SLC15A2, SLC1A4, SLC24A3, SLC2A1, SLC35B1, SLC35E2B, SLC35F2, SLC38A1, SLC4A1, SLC7A1, SLC7A11, SLC7A5, SLC7A8, SMAD1, SMC1A,
SOD2, SORBS3, SORL1, SOX11, SOX4, SOX9, SPCS3, SPRY2, SPRY4, SQLE, SRPRA, SRPRB, SRPX, SRSF5, SSR1, SST, ST13, ST3GAL5, ST6GAL1, STAU1, STC2, STK17A, SYT1, TCF4, TCIRG1,
TCL1A, TEX2, TFAP2B, TFAP2C, TFEC, TFF3, TFPI2, TGFBR2, THBS4, TIMM17A, TK1, TLCD3A, TM7SF2, TMED3, TMED9, TMEM158, TMEM97, TNC, TNFAIP2, TNFSF4, TNIP1, TNS1, TOB1, TOX3, TPM4,
TPR, TRIB2, TRIM14, TRIM22, TSC22D2, TSLIG3A, TUBB2A, TUBB6, TUBG1, TXNDC9, TYMP, UBQLN2, UCHL1, VAMP8, VAT1, VCAN, VGLL4, VNN1, VPS28, WDR19, WNT5B, WT1, WTAP, XBP1, XIST,
YIF1A, YME1L1, ZFAND5, ZNF277, ZNF32, ZNF586

Set: MTOR.PIK3CA.PIK3CB.PIK3CD.PIK3CG.PRKDC NMH002 FIBRNPC 24H:BRD-K67868012-001-03-5:10
